# BRD-K06203932

Organism: Homo sapiens
Source: Harmonizome dataset LINCS L1000 CMAP Chemical Perturbation Consensus Signatures
Set type: small molecule perturbation
Association: gene-small molecule associations by differential expression of gene following small molecule perturbation
Measurement: gene expression by L1000 assay

Increased expression (251):
LGALS4, DOC2A, CBX4, NR1I2, ELAVL4, VIP, LPAR4, ACTA1, OAZ1, MYH8, LY6H, RASGRP2, S100A14, FHL1, CDKN2D, GAP43, TUBA1B, HPCAL4, PGF, SLC17A6, ACTC1, LIPG, H1-0, SLC7A5, ADGRB3,
PCDH8, STMN2, LSR, KCNB1, DNTT, CD5, SGCG, AAMP, SCN3B, KBTBD11, GNG3, ATP5PD, TTN, LRRTM4, ADAP1, CA3, BZW2, C1orf105, NUDT15, SRY, TCEAL2, JMJD6, TEX14, SLC38A1, POLR2J,
SRSF6, CDC34, CEBPB, PCBP3, ADAM2, PCDHA2, MYBPH, MYOZ2, C5AR1, SNRPF, CSRP3, UGT2A3, NME1, EFNB1, ACTN2, CCK, TUBA1C, MMP1, CD200, NMRK2, MARCHF3, MYT1L, SLC30A3, TNNT2, ESM1,
GCM1, FCN1, SSUH2, PNP, TESC, TPM3, MAML3, IFNA21, KLHL41, USPL1, IGSF1, CNGA3, DIRAS2, VPREB1, HTR2A, TNFSF9, CADPS, KIAA0408, OR2B2, SCAMP5, LILRA2, HSPE1, CDK5R2, PLK3, ZFP36,
BAHCC1, HBEGF, EPS8L3, SLC39A14, SLC7A9, PCDHA6, TBCA, SMPDL3A, IL1RAPL1, IFNA4, SULT4A1, ANKRD1, CACNG1, IFRD1, CA4, NDUFB4, ATF4, RPL36, KLHL4, B3GALT2, CHODL, SPHK1, TOX4, ATP5F1E, TRIB3,
C2CD2L, S100P, MDH2, DCX, CSGALNACT2, TNNI1, APOBEC2, NOX3, TRIM15, MYH7, TPD52L2, TUFT1, GATA6, FABP7, SCAI, MYL2, TNNC2, ITGB1BP2, SIRT7, GRB2, ERC2, CDKN1A, SERPINB2, TMEM38B, NAMPT,
LHCGR, CCRL2, KIF1A, TAGLN3, KIAA1549L, RAP1GAP2, KRT34, TBR1, IFNA10, CASQ2, LRRC2, KLF2, GNAS, KRT20, ATP5F1D, YBX1, PPP4C, HRK, LRP1B, BAK1, CAMK2A, BAG3, GREM1, R3HDM4, CYTH4,
TUFM, CASQ1, ZNF675, CKM, FGF12, RAPGEF4, NPTX2, RBFOX1, DNAJB4, MYH3, ZFAND5, LILRA3, PPP1CC, UTP3, FCER1G, HSPA9, ACE2, YRDC, ALK, DDX25, CACNG3, PTPRN, SLC12A5, IRF8, RUBCNL,
ATG10, LSM14B, SLC3A2, FXYD6, DLG2, BSN, UBE2S, AKR1A1, MTUS2, STRAP, SIGLEC5, NPPB, MEP1A, BCL11B, NEUROD6, PDLIM3, MCL1, DLX2, POU1F1, CLTCL1, PIPOX, UQCRH, CSPG5, GET1, BLZF1,
CDH13, KCNK12, COX4I1, TSPAN2, PYGM, EIF4EBP1, GABRB1, RFPL1S, NALF1, DNAJB1, FCGR1A, KRT37, MYL11, MC5R, IKZF5, DUSP8, PRSS3, MYO1A, RIC3, RNF128, DUSP26, MAP2K2, NAA50, RAB5C, SPINK4,
MC4R

Decreased expression (261):
DDX52, PAAF1, SCGB1A1, CFH, RPL32, HCP5, WFDC2, BTN3A3, JPT2, AQP6, BPIFA1, SCARA3, DNALI1, ACSF2, GPR171, PIAS3, MDC1, BTN3A2, STAT5A, LAPTM4B, PTPRU, TAF6L, HARS2, HLA-DMA, ZMYM3,
CYP2F1, ZNF587, MUC1, SYNRG, CSN2, UPK1B, ZNHIT6, GOLGA1, ALOX15, LRBA, DDHD2, RPS18, RPL37A, SYNPO, FAM50B, FANCG, MTOR, CCDC25, NUDCD3, MRTFB, ME3, PIR, TRIM68, IL27RA, TAPBPL,
HLA-DQB2, MCCC1, CRYBB3, ZNF318, S100PBP, NBAS, FEZ2, BTN3A1, IL1R1, EPS8L1, TRIM32, GFOD3P, C1RL, XYLT2, NUP43, PARP3, TP53BP1, SLC34A2, CHN1, STATH, BACE1, PAOX, XRCC1, DDB2, ERICH1,
NCKIPSD, FBN1, GDF5, GCFC2, ARHGEF5, SIX1, DST, DNAJC16, EGFR, BCL7B, BAZ2B, TOMM34, FAM149B1, RPL23A, MRE11, EXOC2, HLA-DRB6, DOCK1, DGLUCY, LY75, ACACA, SMUG1, DLG5, ZHX3, ADAM28,
GSTT2, RASSF9, VAMP4, LPAR1, SLC22A5, NAAA, FUT2, RPS23, AGO1, MEAK7, HMGCL, CASP6, ICAM3, MTMR1, THAP12, SDC4, LTBP2, TRAF3, SIX3, STRA6, SUOX, EXOSC10, FLOT1, EPHX1, PSMB9,
PKD2, NDST2, HERC2, LRCH3, TMEM231, ERMAP, GTF3C2, TBC1D5, ATP12A, INTS14, MCTP2, SLC16A5, VPS13C, RCC1L, TRIM44, CROCC, TRIM38, MECOM, SCNN1B, BATF, ZFHX3, COLEC12, CP, CRTAC1, RRP8,
FN3KRP, MLPH, PODNL1, POMZP3, PPP1R8, ECPAS, TBC1D13, TDP1, MAPK9, RPAP3, NR2F6, NYNRIN, PSMB10, ZMYND10, SCRN1, FMO3, AKT1, ZNF672, TNFRSF9, SZT2, LRRC23, AUTS2, TOPBP1, SMARCA4, PZP,
BTN2A2, CEP250, ENTPD3, RNF8, SORD, LALBA, DNPH1, PSTPIP2, IQCE, MYLIP, SIK2, CCDC170, FBXO22, NTS, DRAM1, PHF10, PRKD3, KIF2A, POU6F1, PRSS23, WDR59, NCBP3, APOL1, CBR3, UTP25,
ZSCAN9, MSMB, GATAD1, EXOSC7, BBS1, APOBEC3C, SLC24A1, ANP32B, DCBLD2, PLA2R1, BICC1, REC8, WWP2, KANK2, OXCT1, ORAI3, PAEP, TSKU, EPN3, DDX19A, CD19, SEC14L1, UBA7, MR1, MAN2B2,
PPIA, RBPJL, GRIK4, ZCCHC24, CHST2, PSEN2, OR2F1, PTDSS1, SHOX, DPH2, AP2B1, RABGGTA, EFEMP1, STX4, FBXW4, DUOX1, VPS35L, SAMM50, NIPSNAP1, WWC3, CUL7, RPL41, PIK3C2B, ACTR1A, PCBD1,
FAT2, ALDH18A1, AQP5, TMCO6, LRRC61, ATPAF2, TSPAN1, HDAC3, LAMP3, TRIM21, CUTC
